# Erdafitinib _NCI-H2347

Organism: Homo sapiens
Source: Harmonizome dataset Tahoe Therapeutics Tahoe 100M Perturbation Atlas
Set type: drug perturbation
Association: gene-drug perturbation associations by differential expression of gene following drug perturbation
Measurement: gene expression by RNA-seq

Erdafitinib perturbation in NCI-H2347 cell line (Tahoe Therapeutics)

Increased expression (100):
PABPC1 HSP90AB1 ZSWIM6 GRB10 NDRG1 RPS12 HNRNPA1 ELL2 EEF2 HSP90AA1 GBE1 MYH9 HSP90B1 NPM1 ENO1 APLP2 RPS3 HNRNPC MCL1 LDHA SAMD4A RACK1 FNDC3B FTL ARIH1
RPS17 ABTB2 RPL37A TSC22D2 ABL2 INTS6 RPL35A EGR1 CD109 RPL30 DSPP SET NAP1L1 SPTAN1 GOLGB1 HDAC9 EEF1G RPL9 RPS2 RPL7 TPM3 RPL11 RPS8 HUWE1 CLIP4
HIVEP2 MGAT5 FAM13A CANX FTH1 RPL3 TTC3 EEF1A1 HERC4 HNRNPDL KTN1 SGMS2 SLC2A1 VEGFA CTNNB1 NABP1 PCBP2 SPSB1 SPAG9 YBX1 SOD2 HSPA8 FLNB UAP1 RPS13
DST TMED2 SLC9A1 TIMP2 HSPD1 PCM1 ARRDC3 EEF1D PPP1R15A RPS27 SFPQ MSN EIF5 EFNA5 IRS2 PDLIM5 PDIA6 DNAJC5 USP9X KIAA1217 RPL23 FNIP1 BRD2 MBNL1 NRDC

Decreased expression (100):
GAPDH, ACTG1, TMSB10, PTMA, ITGA2, ERO1A, TM4SF1, CCND1, S100A6, FN1, LMO7, NPEPPS, CD2AP, HSPA5, TPT1, SOX4, AHNAK, HIF1A, MBOAT2, TMSB4X, S100A10, LY6E, GPRC5A, RRBP1, RBM25,
H1-0, YWHAZ, WSB1, RAD21, NDFIP1, SMURF1, KRT7, IGFBP3, RAB11FIP1, LMNA, SDC4, BASP1, POTEF, PLAUR, NUCKS1, MYO6, LMAN1, MDK, B4GALT5, HLA-B, KDM3A, TRIO, FAM3C, PTPN12, RALGPS2,
FAM162A, DSG2, INPP4B, AP3B1, GNAS, TMEM123, STRN3, F11R, UBC, ITCH, MAP4, ANTXR2, OGA, ZFP36L1, ANXA2, RPS21, PPP2R2A, CAVIN1, SLMAP, ZFAND6, BZW1, TMEM263, SLC25A36, USP3, CNOT2,
G2E3, SEMA3A, WASF2, HSPB1, RPL34, CAPN2, CDCP1, FRMD5, RAB1A, CALU, DEK, F3, TPM4, UBE2D3, TXNRD1, RASA2, HNRNPD, RASAL2, CCNI, S100A11, STAU1, RBM39, MT2A, SCD, RPS24
